Gene list: Selinexor _A549
Species: Homo sapiens
Database: Harmonizome dataset Tahoe Therapeutics Tahoe 100M Perturbation Atlas
Description: Selinexor perturbation in A549 cell line (Tahoe Therapeutics)
Set type: drug perturbation
Association: gene-drug perturbation associations by differential expression of gene following drug perturbation
Measurement: gene expression by RNA-seq

Increased expression (100):
- MDM2 (MDM2 proto-oncogene)
- PCLO (piccolo presynaptic cytomatrix protein)
- CEMIP (cell migration inducing hyaluronidase 1)
- XPO1 (exportin 1)
- HSP90AA1 (heat shock protein 90 alpha family class A member 1)
- FAT1 (FAT atypical cadherin 1)
- EEF1A1 (eukaryotic translation elongation factor 1 alpha 1)
- PPP1R15A (protein phosphatase 1 regulatory subunit 15A)
- ANTXR1 (ANTXR cell adhesion molecule 1)
- GPHN (gephyrin)
- PGM2L1 (phosphoglucomutase 2 like 1)
- RNF150 (ring finger protein 150)
- CXCL3 (C-X-C motif chemokine ligand 3)
- ARL15 (ARF like GTPase 15)
- EPAS1 (endothelial PAS domain protein 1)
- SOCS5 (suppressor of cytokine signaling 5)
- SPPL3 (signal peptide peptidase like 3)
- DNAH14 (dynein axonemal heavy chain 14)
- SDC4 (syndecan 4)
- ATF7IP2 (activating transcription factor 7 interacting protein 2)
- SMOC1 (SPARC related modular calcium binding 1)
- ASTN2 (astrotactin 2)
- NGFR (nerve growth factor receptor)
- GNAI1 (G protein subunit alpha i1)
- XPC (XPC complex subunit, DNA damage recognition and repair factor)
- TNFAIP3 (TNF alpha induced protein 3)
- FBN2 (fibrillin 2)
- FDXR (ferredoxin reductase)
- LRPPRC (leucine rich pentatricopeptide repeat containing)
- NOP56 (NOP56 ribonucleoprotein)
- PLK2 (polo like kinase 2)
- ARRDC3 (arrestin domain containing 3)
- CADM1 (cell adhesion molecule 1)
- HSPA4L (heat shock protein family A (Hsp70) member 4 like)
- GALNT18 (polypeptide N-acetylgalactosaminyltransferase 18)
- ZNF337 (zinc finger protein 337)
- CSNK1G1 (casein kinase 1 gamma 1)
- PLCL2 (phospholipase C like 2)
- SLC30A1 (solute carrier family 30 member 1)
- CYFIP2 (cytoplasmic FMR1 interacting protein 2)
- SPECC1 (sperm antigen with calponin homology and coiled-coil domains 1)
- FHIT (fragile histidine triad diadenosine triphosphatase)
- PREPL (prolyl endopeptidase like)
- EEF1G (eukaryotic translation elongation factor 1 gamma)
- PTPRG (protein tyrosine phosphatase receptor type G)
- METTL8 (methyltransferase 8, tRNA N3-cytidine)
- ATF3 (activating transcription factor 3)
- HSPH1 (heat shock protein family H (Hsp110) member 1)
- GAREM1 (GRB2 associated regulator of MAPK1 subtype 1)
- PPM1D (protein phosphatase, Mg2+/Mn2+ dependent 1D)
- EPDR1 (ependymin related 1)
- HEXIM1 (HEXIM P-TEFb complex subunit 1)
- PPME1 (protein phosphatase methylesterase 1)
- MFHAS1 (multifunctional ROCO family signaling regulator 1)
- FBXO22 (F-box protein 22)
- NARS2 (asparaginyl-tRNA synthetase 2, mitochondrial)
- MAP7 (microtubule associated protein 7)
- LGALS12 (galectin 12)
- SLC12A6 (solute carrier family 12 member 6)
- RPS17 (ribosomal protein S17)
- CXCL2 (C-X-C motif chemokine ligand 2)
- POLH (DNA polymerase eta)
- PM20D1 (peptidase M20 domain containing 1)
- RRM2B (ribonucleotide reductase regulatory TP53 inducible subunit M2B)
- ASCC3 (activating signal cointegrator 1 complex subunit 3)
- TMEM245 (transmembrane protein 245)
- AEBP2 (AE binding protein 2)
- RAB3B (RAB3B, member RAS oncogene family)
- RABGAP1 (RAB GTPase activating protein 1)
- UBE3D (ubiquitin protein ligase E3D)
- FGD4 (FYVE, RhoGEF and PH domain containing 4)
- OGA (O-GlcNAcase)
- RPL3 (ribosomal protein L3)
- PTPRK (protein tyrosine phosphatase receptor type K)
- SLC25A21 (solute carrier family 25 member 21)
- EGLN1 (egl-9 family hypoxia inducible factor 1)
- TSR1 (TSR1 ribosome maturation factor)
- RPL19 (ribosomal protein L19)
- MORC4 (MORC family CW-type zinc finger 4)
- SLC44A2 (solute carrier family 44 member 2 (CTL2 blood group))
- C6orf141 (chromosome 6 open reading frame 141)
- POLR2A (RNA polymerase II subunit A)
- RPS4Y1 (ribosomal protein S4 Y-linked 1)
- EPS8 (EGFR pathway substrate 8, signaling adaptor)
- UBAP2 (ubiquitin associated protein 2)
- SIPA1L2 (signal induced proliferation associated 1 like 2)
- CYBRD1 (cytochrome b reductase 1)
- GRIN2C (glutamate ionotropic receptor NMDA type subunit 2C)
- PTCD3 (pentatricopeptide repeat domain 3)
- RETSAT (retinol saturase)
- CD24 (CD24 molecule)
- GADD45A (growth arrest and DNA damage inducible alpha)
- NPM1 (nucleophosmin 1)
- FKBP4 (FKBP prolyl isomerase 4)
- SLU7 (spliceosome associated SLU7)
- BCAS3 (BCAS3 microtubule associated cell migration factor)
- CAMKMT (calmodulin-lysine N-methyltransferase)
- PPDPF (pancreatic progenitor cell differentiation and proliferation factor)
- SYNE1 (spectrin repeat containing nuclear envelope protein 1)
- SERPINE2 (serpin family E member 2)

Decreased expression (100):
EFNA5, AKAP12, NDRG1, THSD4, PDE4D, ANXA2, ARHGAP26, GRB10, VCL, ASPH, RNF213, FNDC3B, SERPINE1, SMAD3, FLNB, STAT1, UACA, IGFBP3, PITPNC1, TMSB10, SLC35F3, OSMR, PTPRJ, RIGI, CD55,
EHBP1, SPTBN1, DOCK5, GAPDH, PARP14, IGFBP4, ITGB1, EGFR, TRIO, AUTS2, RRBP1, CA12, PDE10A, AKT3, DDX60L, GPRC5A, ITGA2, SBF2, ZBTB20, EXT1, SPAG9, RAI14, PTPN12, CYP24A1, KYNU,
ALCAM, TFPI, EIF2AK2, RIN2, PDE8A, NPAS2, TJP1, GPC6, ACTN4, HMGA2, RASA2, SP100, SEMA4B, LPP, PSD3, TOP2A, PHLDB2, ABTB3, KDM7A, PDLIM5, BMAL2, DGKD, GBE1, PNPT1, PLSCR1,
LRRFIP1, ACTG1, DENND4A, ERRFI1, AGAP1, USP34, NRIP1, YWHAZ, SMURF2, STC1, HSP90B1, TNS3, PGK1, BIRC6, ZSWIM6, FBXO11, TANC2, PLOD2, DAPK1, TPM1, CMIP, LOXL2, ERO1A, NAV2, TBC1D8
